# Glycyrrhizic acid_MIA PaCa-2

Organism: Homo sapiens
Source: Harmonizome dataset Tahoe Therapeutics Tahoe 100M Perturbation Atlas
Set type: drug perturbation
Association: gene-drug perturbation associations by differential expression of gene following drug perturbation
Measurement: gene expression by RNA-seq

Glycyrrhizic acid perturbation in MIA PaCa-2 cell line (Tahoe Therapeutics)

Increased expression (100):
GAPDH, EEF1G, MT2A, EEF2, POTEF, GPRC5A, P4HB, PGK1, HMGA1, FTH1, CCNL1, RAI1, PHLDA1, YEATS2, PKM, MT1E, NUP58, FOSL1, UAP1, KCNMA1, MYADM, ACTG1, PDIA3, SLC38A2, RPL23,
YWHAG, CNOT1, ITPR3, RPL17-C18orf32, MCL1, GBE1, RTN4, OGT, SLCO4A1, EGR1, XPO6, FNIP1, KCMF1, HOOK2, TRA2B, TENT4A, ADAM17, SFPQ, WNK1, LDHA, APLP2, GCNT2, TNFRSF6B, NONO, MYH9,
CAPRIN2, POM121, MYC, MSN, PABPC1, NUFIP2, SRRM2, RPL27, PCBP2, LENG8, NBAS, MAT2A, PABPN1, SREK1, EEF1A1, CITED2, CAMTA1, SP3, SND1, LOXL2, PLOD1, SLC2A1, NAV2, SHC1, RPS2,
UBR4, USP22, PRPF8, GANAB, FXR1, SMC4, ANKRD12, ARRDC3, ESYT2, CDK19, CRKL, HNRNPA1, PFN1, MIDEAS, FLNA, SFTPA2, CAPRIN1, MAP1LC3B, FAM120A, HDGF, SRP54, RPL13A, PRDX1, PFKFB4, RRM2

Decreased expression (100):
- VIM (vimentin)
- TMSB10 (thymosin beta 10)
- TP63 (tumor protein p63)
- PTMA (prothymosin alpha)
- CD44 (CD44 molecule (IN blood group))
- HSPA5 (heat shock protein family A (Hsp70) member 5)
- PSD3 (pleckstrin and Sec7 domain containing 3)
- TMSB4X (thymosin beta 4 X-linked)
- AHNAK (AHNAK nucleoprotein)
- FTL (ferritin light chain)
- SEMA3A (semaphorin 3A)
- ERRFI1 (ERBB receptor feedback inhibitor 1)
- SMURF2 (SMAD specific E3 ubiquitin protein ligase 2)
- TPT1 (tumor protein, translationally-controlled 1)
- DST (dystonin)
- ARHGAP5 (Rho GTPase activating protein 5)
- CANX (calnexin)
- RASSF8 (Ras association domain family member 8)
- STAT1 (signal transducer and activator of transcription 1)
- NPM1 (nucleophosmin 1)
- HSP90AB1 (heat shock protein 90 alpha family class B member 1)
- EHBP1 (EH domain binding protein 1)
- RUNX1 (RUNX family transcription factor 1)
- PARP14 (poly(ADP-ribose) polymerase family member 14)
- RIGI (RNA sensor RIG-I)
- GCLM (glutamate-cysteine ligase modifier subunit)
- SP100 (SP100 nuclear body protein)
- ARL6IP1 (ARL6 interacting reticulophagy regulator 1)
- DPYD (dihydropyrimidine dehydrogenase)
- VCL (vinculin)
- NFAT5 (nuclear factor of activated T cells 5)
- IFIH1 (interferon induced with helicase C domain 1)
- KLF6 (KLF transcription factor 6)
- SEMA3C (semaphorin 3C)
- KTN1 (kinectin 1)
- DLG1 (discs large MAGUK scaffold protein 1)
- CALM2 (calmodulin 2)
- RPL31 (ribosomal protein L31)
- RPS24 (ribosomal protein S24)
- ZBTB38 (zinc finger and BTB domain containing 38)
- IMMP2L (inner mitochondrial membrane peptidase subunit 2)
- ITGB1 (integrin subunit beta 1)
- WARS1 (tryptophanyl-tRNA synthetase 1)
- PLSCR1 (phospholipid scramblase 1)
- ZNF217 (zinc finger protein 217)
- HLA-B (major histocompatibility complex, class I, B)
- RSL1D1 (ribosomal L1 domain containing 1)
- EREG (epiregulin)
- BIRC2 (baculoviral IAP repeat containing 2)
- RPS8 (ribosomal protein S8)
- KDM3A (lysine demethylase 3A)
- DDX60L (DExD/H-box 60 like)
- WWTR1 (WW domain containing transcription regulator 1)
- FMNL2 (formin like 2)
- CDK6 (cyclin dependent kinase 6)
- ZDHHC14 (zDHHC palmitoyltransferase 14)
- SERPINB9 (serpin family B member 9)
- MACF1 (microtubule actin crosslinking factor 1)
- TOP1 (DNA topoisomerase I)
- EIF2AK2 (eukaryotic translation initiation factor 2 alpha kinase 2)
- PLK2 (polo like kinase 2)
- HNRNPH1 (heterogeneous nuclear ribonucleoprotein H1)
- RGS4 (regulator of G protein signaling 4)
- APP (amyloid beta precursor protein)
- JUN (Jun proto-oncogene, AP-1 transcription factor subunit)
- IFIT3 (interferon induced protein with tetratricopeptide repeats 3)
- YBX1 (Y-box binding protein 1)
- SLC25A36 (solute carrier family 25 member 36)
- CADM2 (cell adhesion molecule 2)
- RPS3 (ribosomal protein S3)
- IFIT2 (interferon induced protein with tetratricopeptide repeats 2)
- EPHA4 (EPH receptor A4)
- CFAP299 (cilia and flagella associated protein 299)
- SF3B2 (splicing factor 3b subunit 2)
- CXCL8 (C-X-C motif chemokine ligand 8)
- JMJD1C (jumonji domain containing 1C)
- EMP1 (epithelial membrane protein 1)
- SRGAP1 (SLIT-ROBO Rho GTPase activating protein 1)
- NAP1L1 (nucleosome assembly protein 1 like 1)
- FBXO11 (F-box protein 11)
- RPL26 (ribosomal protein L26)
- BIRC3 (baculoviral IAP repeat containing 3)
- EZR (ezrin)
- TFPI (tissue factor pathway inhibitor)
- ZFP36L1 (ZFP36 like 1 zinc finger CCCH-type)
- RPL19 (ribosomal protein L19)
- AHNAK2 (AHNAK nucleoprotein 2)
- RPL12 (ribosomal protein L12)
- KPNB1 (karyopherin subunit beta 1)
- BCAR3 (BCAR3 adaptor protein, NSP family member)
- PHLDB2 (pleckstrin homology like domain family B member 2)
- ADGRG6 (adhesion G protein-coupled receptor G6)
- OGA (O-GlcNAcase)
- H1-0 (H1.0 linker histone)
- CMIP (c-Maf inducing protein)
- NF1 (neurofibromin 1)
- ARID4B (AT-rich interaction domain 4B)
- RAB27B (RAB27B, member RAS oncogene family)
- OSBPL8 (oxysterol binding protein like 8)
- NFE2L2 (NFE2 like bZIP transcription factor 2)
